bacitracin-7448
Homo sapiens, Harmonizome dataset CMAP Signatures of Differentially Expressed Genes for Small Molecules

Set type: small molecule perturbation
Association: gene-small molecule associations by differential expression of gene following small molecule perturbation
Measurement: gene expression by microarray

Increased expression (97):
- AAK1 (AP2 associated kinase 1)
- AQP3 (aquaporin 3 (Gill blood group))
- ARAP1 (ArfGAP with RhoGAP domain, ankyrin repeat and PH domain 1)
- ARID4B (AT-rich interaction domain 4B)
- ATP1B2 (ATPase Na+/K+ transporting subunit beta 2)
- ATP6V0A2 (ATPase H+ transporting V0 subunit a2)
- AURKA (aurora kinase A)
- BEX1 (brain expressed X-linked 1)
- CBFA2T2 (CBFA2/RUNX1 partner transcriptional co-repressor 2)
- CCDC9 (coiled-coil domain containing 9)
- CDKN1C (cyclin dependent kinase inhibitor 1C)
- CEP295 (centrosomal protein 295)
- CIC (capicua transcriptional repressor)
- CLDN17 (claudin 17)
- CNOT2 (CCR4-NOT transcription complex subunit 2)
- CRISPLD2 (cysteine rich secretory protein LCCL domain containing 2)
- CTH (cystathionine gamma-lyase)
- CYP2C9 (cytochrome P450 family 2 subfamily C member 9)
- DGAT1 (diacylglycerol O-acyltransferase 1)
- DST (dystonin)
- DTX2P1-UPK3BP1-PMS2P11 (DTX2P1-UPK3BP1-PMS2P11 readthrough, transcribed pseudogene)
- EHD1 (EH domain containing 1)
- EPS8L1 (EPS8 signaling adaptor L1)
- EVA1B (eva-1 homolog B)
- EVPL (envoplakin)
- EXPH5 (exophilin 5)
- FCGR2C (Fc gamma receptor IIc (gene/pseudogene))
- FHL1 (four and a half LIM domains 1)
- GEMIN8 (gem nuclear organelle associated protein 8)
- GJB3 (gap junction protein beta 3)
- GLS2 (glutaminase 2)
- GRK2 (G protein-coupled receptor kinase 2)
- GSPT1 (G1 to S phase transition 1)
- GSTCD (glutathione S-transferase C-terminal domain containing)
- HLA-DRB1 (major histocompatibility complex, class II, DR beta 1)
- HOXB2 (homeobox B2)
- IKZF1 (IKAROS family zinc finger 1)
- IRS2 (insulin receptor substrate 2)
- KHSRP (KH-type splicing regulatory protein)
- LEPR (leptin receptor)
- LMAN1 (lectin, mannose binding 1)
- MINDY3 (MINDY lysine 48 deubiquitinase 3)
- MYOF (myoferlin)
- NAAA (N-acylethanolamine acid amidase)
- NCAPH2 (non-SMC condensin II complex subunit H2)
- NCR2 (natural cytotoxicity triggering receptor 2)
- NF2 (NF2, moesin-ezrin-radixin like (MERLIN) tumor suppressor)
- NOL6 (nucleolar protein 6)
- ODAD2 (outer dynein arm docking complex subunit 2)
- OGA (O-GlcNAcase)
- OGFOD2 (2-oxoglutarate and iron dependent oxygenase domain containing 2)
- OPCML (opioid binding protein/cell adhesion molecule like)
- PDK2 (pyruvate dehydrogenase kinase 2)
- PIDD1 (p53-induced death domain protein 1)
- PLLP (plasmolipin)
- PLXNB1 (plexin B1)
- PPM1F (protein phosphatase, Mg2+/Mn2+ dependent 1F)
- PPP2R2B (protein phosphatase 2 regulatory subunit Bbeta)
- PPP4R4 (protein phosphatase 4 regulatory subunit 4)
- RAD54L2 (RAD54 like 2)
- RCAN3 (regulator of calcineurin 3)
- REEP1 (receptor accessory protein 1)
- RELB (RELB proto-oncogene, NF-kB subunit)
- RETREG1 (reticulophagy regulator 1)
- RGS4 (regulator of G protein signaling 4)
- RNF122 (ring finger protein 122)
- RNFT2 (ring finger protein, transmembrane 2)
- SAA4 (serum amyloid A4, constitutive)
- SCUBE3 (signal peptide, CUB domain and EGF like domain containing 3)
- SEMA3F (semaphorin 3F)
- SEMA4F (ssemaphorin 4F)
- SLC11A1 (solute carrier family 11 member 1)
- SLC12A4 (solute carrier family 12 member 4)
- SLC2A9 (solute carrier family 2 member 9)
- SNAPC2 (small nuclear RNA activating complex polypeptide 2)
- SPN (sialophorin)
- SPTBN1 (spectrin beta, non-erythrocytic 1)
- STAT5B (signal transducer and activator of transcription 5B)
- STIM1 (stromal interaction molecule 1)
- SYDE1 (synapse defective Rho GTPase activating protein 1)
- TAOK1 (TAO kinase 1)
- TBX19 (T-box transcription factor 19)
- TGFBRAP1 (transforming growth factor beta receptor associated protein 1)
- THBD (thrombomodulin)
- THBS3 (thrombospondin 3)
- TNFSF9 (TNF superfamily member 9)
- UNC5B (unc-5 netrin receptor B)
- USP19 (ubiquitin specific peptidase 19)
- VCX2 (variable charge X-linked 2)
- VEGFB (vascular endothelial growth factor B)
- WDTC1 (WD and tetratricopeptide repeats 1)
- XDH (xanthine dehydrogenase)
- ZBED1 (zinc finger BED-type containing 1)
- ZC3H7B (zinc finger CCCH-type containing 7B)
- ZNF211 (zinc finger protein 211)
- ZNF34 (zinc finger protein 34)
- ZNF428 (zinc finger protein 428)

Decreased expression (98):
ABHD14A, ALDH1B1, ARHGEF16, ATF7IP2, ATP8B1, BAGE, BAK1, BRD9, C12orf43, C9orf40, CBX8, CEP131, CFD, CHAC1, CHIC2, COPS7B, COQ6, CPTP, DDX31, DENND4A, DNAJB2, DOCK1, DRC8, EAF2, EFNA3,
EIF5A2, ERCC4, ETAA1, FAAP24, FAM86C1P, FBXO31, FKBP5, FOXC1, FSD1, FZD2, GPR27, GPRASP3, GPX2, H1-3, H4C6, HOXA5, HPSE, IKZF5, IL15RA, IL17RA, IRF9, KDM7A, KMT5A, LMNB1, LRRC20,
MBNL3, MCOLN3, METTL16, MMP15, MOGS, MUM1, NACA2, NBEAL2, NDRG1, NDST2, NEO1, NT5DC3, PAFAH1B2, PAIP2B, PALS1, PCSK7, PLCG2, PLD3, PRRG2, PTCD1, RNF126P1, RNF41, RPRM, RRAS, RWDD3,
SOX12, SOX3, SPINK4, SREK1IP1, ST3GAL5, STAG3, STK16, SUPT3H, TAF1A, TCTN1, TCTN2, TIMM50, TMPRSS4, TRMT2A, TTC4, USB1, VEGFC, XPA, ZCWPW1, ZMAT5, ZNF322P1, ZNF692, ZSCAN16
